# BRD-K64497523

Organism: Homo sapiens
Source: Harmonizome dataset LINCS L1000 CMAP Chemical Perturbation Consensus Signatures
Set type: small molecule perturbation
Association: gene-small molecule associations by differential expression of gene following small molecule perturbation
Measurement: gene expression by L1000 assay

Increased expression (6):
FXYD2, FCHO1, CCL23, MAOB, RASSF2, SRC

Decreased expression (13):
- TXNDC9 (thioredoxin domain containing 9)
- MED18 (mediator complex subunit 18)
- SMYD2 (SET and MYND domain containing 2)
- INPP4A (inositol polyphosphate-4-phosphatase type I A)
- ECE2 (endothelin converting enzyme 2)
- KRT33B (keratin 33B)
- PSMD14 (proteasome 26S subunit, non-ATPase 14)
- LIPT1 (lipoyltransferase 1)
- MRPS27 (mitochondrial ribosomal protein S27)
- UNC50 (unc-50 inner nuclear membrane RNA binding protein)
- REV1 (REV1 DNA directed polymerase)
- SLFN12 (schlafen family member 12)
- SRBD1 (S1 RNA binding domain 1)
